tanespimycin-6966
Homo sapiens, Harmonizome dataset CMAP Signatures of Differentially Expressed Genes for Small Molecules

Set type: small molecule perturbation
Association: gene-small molecule associations by differential expression of gene following small molecule perturbation
Measurement: gene expression by microarray

Increased expression (100):
BIN1, BAG2, ITPR2, P4HA2, SLC7A11, FZD7, DNAJA1, HPCAL4, OSBPL1A, DEPP1, DDR1-DT, SH3BGR, CAMK1, SETD1A, DUSP13B, ZC3HAV1, PRKDC, ABCC2, DHRS2, TRPV4, SPACA9, MAP4, PIP5K1C, RFPL2, BMP4,
JAG1, MGAT3, F3, PHC1, HSPH1, TES, HMOX1, EDRF1, HSPA4L, CDKN2A, HYOU1, EGLN3, NAP1L2, GM2A, HSPA6, GPR35, GRIA1, IRS2, DNAJB4, FZR1, POMT2, ZNF419, CRY2, KREMEN2, ESR1,
RIN2, RASAL2, TDRKH, MAPK8IP1, BET1L, HSPA1A, HSPA5, SERPINH1, DNAJB1, IGFBP5, DNAJB2, SRC, PPP3R1, BCAM, ADCY7, DVL3, LONP2, CCNG2, SLC26A2, MED12, SLC1A4, BRF2, CSRP2, BST2, MC1R,
SIRT3, TBCD, SFI1, TAF1, MAPT, LTBP2, ULBP2, ZNF614, DIP2C, SIK1, GPR87, ZNF337, ZNF227, DDIT4, TK2, CCDC88A, RGS2, RNF216, RGS14, CACFD1, MLLT11, SEL1L, RABGGTB, ANXA2P3, PCDHA6

Decreased expression (100):
C1orf35 BYSL UBA3 CCNE2 HAUS6 METTL25B NMD3 SYTL2 THOP1 GPR19 PARD6B SMAD7 HIRA FBXL15 IRX4 MSH2 TIPIN ATAD3A PRKCD EML4 MYC BPHL YEATS2 ALDH1A3 URM1
GTPBP3 CCDC15 MCM10 XRCC2 DOCK1 PLK2 TAF1A EGR3 RRP1 CPAP HOXC11 CSTF3 ANKS1A FA2H EDC3 TMA16 TWNK VPS33A DNAAF2 ZNF331 MOCS3 RPP25 CSAD GHR CTPS1
POLR1G PARD6A SPATA2L CILK1 ASPSCR1 FOXD1 ACKR3 RASGRP1 BRIP1 ABCC4 BRIX1 EXD2 GNL1 RGS19 GAB2 OSGEPL1 IER2 CDT1 METTL8 RGS16 DTWD1 SLC35A5 ID1 PMS1 TMEM115
SLC29A3 CEBPA ELF3 CISH BAK1 SIDT1 GMIP EOGT KLF10 TPRA1 ANKRD36B NRIP1 MBTPS2 MEX3C ZBED8 E2F8 FPGS RRS1 DRC8 SMARCAL1 TRIM8 CASP3 CDR2 SUV39H2 TUT7
